estradiol 5757 human GSE12446 sample 3203
Homo sapiens, Enrichr library Drug Perturbations from GEO

Study: GSE12446
Set type: genes differentially expressed after treatment with a drug or compound
Resource: http://www.ncbi.nlm.nih.gov/geo/

Up-regulated or higher (307):
NPR2, HSPA5, SLC5A3, MARCKSL1, PRDX4, GCSHP5, NID1, APEX1, PDLIM1, SCGB1D2, IFITM3, ATP5MC3, YWHAE, RPLP0, ANXA5, PGRMC1, KDELR2, UQCR11, ALDH1A2, COL6A3, TMA7, ARF4, COL1A2, RPL10A, ATP5F1B,
RPL41, TPI1, LYPLA1, LOC100505937, SSR2, SULF2, ECM1, COX6C, FLRT2, TMSB10, ATP5PB, PENK, HMGB1, ATP1B3, PALLD, IGFBP5, PCSK5, CDCA7, MGLL, SCG5, MIR503, MMP26, EIF3CL, PDIA3, TAX1BP3,
SRP9, RAI14, TOP2A, OLFM1, THY1, SSR3, DCPH1, POC1B, CHSY1, REV3L, NXN, ASRGL1, RPS2, TUNAR, OGN, NME1, KPNA2, ADAM12, LAPTM4A, COX8A, EPDR1, SFRP1, PDIA6, MT-CO3, OVGP1,
ITGA6, HMGN2, LSM7, SGK1, P2RY14, PTGDS, LGALS1, PCNA, HYOU1, IGFBP4, MYL6, CFL1, TRH, TMEM158, DNAJC10, TXN, H3P6, ARMCX6, CAPNS1, PFN1, HSPA8, RACGAP1, PMEPA1, COL3A1, COL5A1,
HSPB1, PRR15, ATP5F1A, CRABP2, TUBB, CDH11, RPLP0P6, LTF, HMGN1, KLF10, HBA1, BTBD3, CDK2AP1, KIF20A, TNC, NEURL1B, C1orf54, TGFBI, SRPX, GJA1, CD99, EIF4A1, WDR77, PAPSS1, NDUFA13,
RAN, HIGD2A, PRICKLE2, RPN2, SPARCL1, PIK3R3, ERH, PTTG1, TPBG, HNRNPAB, COL27A1, BUB1B, FEM1C, PKDCC, SEC31A, ATP5MK, GCLC, COX5A, MTPN, SLC47A1, GGCT, TMEM45A, TXNDC5, DYNLT1, FSTL1,
RPL26L1, OAZ1, STX18, LAMB1, P4HB, WT1, GNAS, SPCS2P4, NUSAP1, CD24, GLA, TYMS, H2AZ1, RPL36A, SERPINH1, CD63, SLC40A1, TRIB2, SLC39A6, HSPA2, SERPINA5, LBR, CPXM1, DIO2, COL4A1,
RTL8C, GTF3C6, PCLAF, MIR503HG, NDUFB11, HMGN3, ATP5MJ, DYNLL1, FN1, FTH1P5, NREP, COL21A1, PTCH1, ATP5F1E, OLFM4, RNASE1, SPARC, ARMCX3, MEST, NCOA4, PPIA, PODXL, SLIRP, COL5A2, ALDH9A1,
HIF1A, LIMS1, GAPDH, ATP6V0D1, AGR3, SAT1, SCGB2A1, PXDN, PPIC, EDNRA, RRM2, CPM, FOXL2, SNAI2, CAPZA1, RCN1, IGFBP2, IGF1, COL1A1, SEC61B, BASP1, TUBA1C, NRIP1, LDHB, OAT,
CKB, GUCY1A2, COL4A2, UBB, FKBP11, ABRACL, MAGED1, GUSB, COX7A2, CDK4, CETN2, PGAM1, UQCRQ, BEX3, COL7A1, LDHA, ANAPC4, ISOC1, RPS17, KIF18B, SOX17, HMGB2, PCDH18, DNAJB11, ACADVL,
RASSF2, CKS2, PEMT, SLC25A6, SSR4, TUBB4B, ATP1B1, SEC61G, PLOD1, OLFML3, WFDC1, PSMA4, TUBA1B, TSPAN13, COL15A1, OSTC, ATP5F1C, RBBP7, PABPC4L, SLC25A5, LOC100505776, IFITM2, H2BC12, RBP7, TST,
ARPC3, MIF, NME1-NME2, CD248, UQCRH, CPZ, PCOLCE, ECI1, MT-CO2, MLLT11, RPN1, PPIB, NME4, PRC1, VIM, PARK7, OLFML2B, TUBA1A, ATP5PF, HBB, UGDH, CS, YBX1, PGR, F13A1,
MARCKS, RAB31, LINC00621, UBE2C, ZWINT, PSMA6, SFRP4

Down-regulated or lower (293):
CHL1 TOMM7 IRS2 FBLN5 FOSB OSR2 H3-3B TIMP2 RSL24D1 PTTG1IP IGFBP6 PLSCR4 UBC RPL13AP6 NORAD EPB41L4A-AS1 PNRC1 LRIG1 EIF3L EIF1B TXNIP RPL13 CD55 GEM RPL35A
FAU RPS27 GADD45A CALD1 CD74 LITAF IER2 SARAF RPS4X CYBRD1 CHST15 PROS1 RPL38 HLA-DRB5 NPC2 RPL8 LOC100505650 MXI1 RPL32 HLA-E C1R CIRBP SPRY1 CFHR1 CFI
GPNMB RPS14P3 MAFF FZD10 FJX1 VLDLR MYL12A NPTN RPL24 ANXA3 JUNB CMBL LUM NACA HTR2B ZFP36 RPL27A S100A6 CLK1 PRXL2A KMT2E VCAN NFKBIZ CSRP2 DCN
SORL1 PAM RPS6 RPL21 CTSB RPL36AL FAM161B GABRP RPL11 RPS21 SERPINF1 RPLP2 RPL13A ZFP36L2 AHR CRIM1 CBX7 ANXA2 SOD1 LBH PTMAP5 CLU GPR137B PROM1 EMX2
PDGFD UCA1 DUSP1 TSPAN6 FTL FOXQ1 DHRS3 VTCN1 RIN2 CEMIP BHLHE40 LEPR CSRP1 LOC100133583 DSTN PSAP CREG1 APCDD1 NR1D2 CNBP IGFBP7 RPL23 WIF1 OSBPL9 GOLGA8B
IGF2 RPS5 TIMP1 EIF4A2 RPS11 NDNF S100A10 EPCAM ZBTB20 ATP2B1 TCF4 RPL23A NAMPT RPL30 EIF4B BEX2 MXRA5 MMP7 IFITM1 RPS16 HLA-DPA1 RPL34 TMEM123 IER3 S100A4
RPL7 FBL FOS SRSF5 RPS25 ALDH1A1 HLA-DRB1 PFDN5 RPS29 ZFAS1 RGL1 CCNI RGS2 LAPTM4B FMOD NDRG1 LOC100286909 ISM1 HMCN1 EIF3E NSA2 B2M CDIPT IRF2BPL RASD1
SNHG6 PDGFRA RPL5 TNFSF10 NACA4P PRNP PABPC3 RPS13 CSDE1 AEBP1 BCAT1 PTMA HNRNPA1L2 RPS20 PLXNC1 ABLIM1 HLA-DMB RPS27A TOMM20 NBL1 PRSS23 RPL22 ADIRF CDKN1B MORF4L1
SERINC1 LTA4H LGR5 LGALS3 TM2D3 GPX3 KRT18 RPS8 BEX1 BTG2 FAM107B EIF1 CP IRS1 ADAMTS1 KIAA1191 EEF1B2 RPL14 CD59 PLSCR1 WNT5A PTGS1 CALM2 LYZ ST13
RPS12 RPS23 PTN TAGLN RPS3 RPL9 MFAP4 MIR100HG ZNF532 GSDME RARRES1 MAN1A1 KCTD12 RGS4 RPL15 ID1 SOX9 NPM1 HLA-DRA BTG1 FGF9 HSP90AB1 GABARAPL2 RPL26 ARLN
C19orf33 NTN4 RPL19 ANXA4 LRRN4CL PAMR1 SERPING1 EGR1 FNDC1 PLS3 FBXL3 NOP53 ISCU ARRDC3 ASPN TSC22D1 PWWP3B F3 RPS26 RNASE4 CCN2 CTBP2 EIF3H SNHG8 LEPROT
MATN2 TRMT112 IGFBP3 CNN3 TOB1 EFHD1 WNT2 PTGES3 SNHG1 BEX4 SELENOP SEMA5A PPL C12orf57 RPS3A ENPP2 HLA-DQA1 CPED1
